Polycomb Methylation-Independent Roles Activator GSE107781 2
Homo sapiens, Enrichr library RNAseq Automatic GEO Signatures Human

Study: GSE107781
Set type: genes differentially expressed between conditions of a GEO RNA-seq study

Up-regulated or higher (250):
ABCC5, ABCG1, ACAD11, ACKR3, ACP3, ADAM10, ADGRB2, ADGRG6, ADGRV1, AHCYL1, AIDA, AMIGO2, AMOT, ANTXR1, AP000769.1, APH1B, AR, ARHGAP27, ARHGAP29, ARHGEF17, ARHGEF26, ARSD, ATP11A, ATP1B1, ATP2B1,
ATP8A1, ATP9A, ATXN1, BAMBI, BARD1, BCAM, BCHE, BMERB1, BROX, C1orf115, C1QTNF3-AMACR, C1QTNF6, C1R, CALD1, CAMK2N1, CARNS1, CAVIN1, CBLN2, CCDC14, CCDC85A, CCNG2, CCNL2, CDR1, CELSR1, CERK,
CHD6, CLSTN3, CNTNAP3, COL12A1, COL4A5, COL6A2, COLEC12, CPLANE1, CSAD, CYB561A3, CYFIP2, DDC, DEGS2, DENND1B, DEPTOR, DPYSL5, EEIG1, EFNA3, EFNB2, ELF3, ELOVL6, ENC1, ENO2, ENPP5, ERAP1,
ERBB2, EVC, FAM47E-STBD1, FBLN2, FKBP9, FN1, FOLH1, FSTL1, FTO, GABBR1, GALNT10, GALNT3, GASK1B, GCLC, GOLGA8A, GOLGA8B, GOLIM4, GPER1, GRAMD4, GRB10, GUSBP1, GUSBP2, HFE, HIBADH, HLA-A,
HLA-B, HLX, HMGCS2, HOXC13, IGFBP3, IGSF3, IL6ST, ITGA2, ITGA3, ITGB4, KALRN, KDM6A, KIF5B, KITLG, LAMB2, LAMP2, LAPTM4B, LASP1, LDOC1, LGALS8, LHX9, LIMA1, LMO4, LRBA, LRP1,
LRRN1, LTBP4, LTN1, LUZP2, MACIR, MAN1A1, MANBA, MANEA, MATN2, MBOAT1, MEGF8, MFSD6, MIA3, MME, MMP16, MTARC1, MYLK, MYO5B, MYRIP, NAALADL2, NAPEPLD, NCAM2, NCOA3, NEDD9, NEO1,
NETO1, NFAT5, NIPAL1, NIPAL3, NLGN1, NMNAT2, NOTCH3, NPTXR, NR2F1, NRP1, NUCB2, OCLN, OGT, PARP14, PHC1, PIK3R1, PINK1, PLA2G2A, PLCH1, PLD1, PLP2, PLPPR1, PLXDC2, PPARD, PREX1,
PRKD1, PTK7, RAP2B, RCAN3, REXO2, RIMS1, RIMS4, RNF19A, RP11-1023L17.1, RP11-124L9.2, RP11-211N8.3, S1PR3, SAGE1, SAMD11, SCD5, SCPEP1, SDC2, SDC3, SDC4, SDCBP2, SECISBP2L, SELENBP1, SEMA3C, SERPINH1, SERPINI1,
SESN3, SLC25A29, SLC30A4, SLC44A1, SLC4A4, SLC9A7, SLFN5, SLITRK3, SLPI, SMARCD3, SORL1, SRCIN1, SSPOP, ST3GAL1, ST7, ST8SIA4, STXBP5L, SVIP, SYNE2, SYT4, SYTL2, TAP1, TAPBP, TIMP2, TLCD5,
TLE2, TLL2, TMEM106B, TMEM144, TMEM59L, TMSB4X, TNFSF15, TP53I11, TP53INP1, TPM4, TRIM45, TSPAN3, TSPOAP1, TUBA1A, TUBB4A, UGT2B15, UGT2B17, USP54, VPS13B, WLS, WNT5A, WWC3, ZC3H12A, ZNF462, ZNF629

Down-regulated or lower (250):
PRUNE2, SLC16A6, HK2, ADAMTS1, GPI, HSPH1, NAP1L1, PES1, IMPDH1, NME2, NDFIP2, TM4SF1, PTMA, OSBPL8, TMPRSS2, GPC6, CCDC141, SPART, ENO1, SPDEF, DPP4, KIF20A, UCHL5, EIF4A1, DLAT,
EIF5A, UCK2, PNKD, TNFRSF19, MRPS12, RFK, RBM24, IQGAP2, AK4, BHLHA15, GALNT7, SELENOP, COASY, CAMKK2, PRDX4, AFF3, C2orf72, ZBTB10, UAP1, GUCY1A1, TJP1, NSUN2, PEX10, LAD1, PRKAA2,
ST6GALNAC1, SORD, WWC1, ALDH3B2, DUSP4, ALDOA, INSIG1, KLK3, TRPM8, FARSA, EIF3B, MRPL4, PFN1, THRB, NPPC, SRM, ELOVL5, PYCR1, LCP1, TENM1, KRT19, ANKH, SORD2P, GLRX2, PDXP,
ELOVL7, LPAR3, LDHA, ODC1, EIF4EBP1, EFCAB12, TPD52, RP11-540D14.8, DLX1, AZGP1, PTPN21, SLC25A5, APLN, PGC, ZBTB16, NPM1, C1orf116, POLE4, ZNF385B, GCNT1, MYCBP2, FYRD1, H2AX, SHROOM3, NOLC1,
S100P, SCD, GAL, GPT2, NOP14, OTULINL, MPC2, DLG2, RPS6KA3, ECSIT, GNMT, COQ8A, GREB1, MT2A, PRELID1, MYO1B, AC004057.1, FAM110B, ABCC1, PCYT2, DCAF6, ELL2, MBOAT2, CMC2, GRIN3A,
BOP1, PTGFR, TCP1, ZNF511, MTFP1, RP1-161N10.1, FAM174B, HOMER2, MCCC2, ACLY, ECI2, PGK1, GSR, INPP4B, PRAG1, YBX1, EAF2, VSIG10L, IRS1, TUBA3E, FDFT1, TBC1D4, PRR15L, IMP4, TAOK3,
GDF15, THBS1, NUDT8, MCTP2, ASRGL1, RASSF3, DSG2, SLC43A1, ENDOD1, MFHAS1, TTLL12, C19orf48P, ACADL, CDC20, LONRF1, PA2G4, ISOC2, ARC, FKBP5, PSMD8, CKB, PPIF, SLC16A3, SACK1D, TSKU,
CNKSR2, ABCC4, ARL2-SNX15, PGAM5, SAT1, VARS1, HES6, CAB39L, KDM4B, AADAT, KCNN2, KLK4, STRA13, KLK2, PRPS1, SLC45A3, ACSL3, LDHB, DDT, MYBPC1, PHF8, PLK1, HSPB1, ABHD2, GTF3A,
MAPK6, PAK1IP1, MALT1, TBC1D30, RANGAP1, CLGN, RUNX1, CHRNA2, TNFAIP8, AHSA1, CDYL2, IGF1R, PHLDA1, NKX3-1, TFPI, KLF15, PER1, TUBA3D, MGLL, SLC25A33, CENPN, STK39, HSPD1, UBE2S, AC010970.2,
TMTC2, GNPNAT1, IGF1, MARS2, KCNMA1, RAB3D, RAB3B, FASN, PDE9A, HERC3, CCDC86, PIK3AP1, SMS, PMEPA1, RHOU, LRRC59, RND3, MYC, LPIN1, BMPR1B, MICAL1, NHERF2, NME1, DHCR24, NUCLEOLIN
